# GSE155162,GSE155169 1 V 3 BUPARLISIB HUMAN

Organism: Homo sapiens
Source: Enrichr library RummaGEO DrugPerturbations 2025
Set type: genes differentially expressed after treatment with a drug or compound
Resource: https://rummageo.com/

Up-regulated or higher (746):
ABCA1, ABRAXAS1, ABT1, ACADM, ACTL6A, ACY1, ADM, ADSL, AFAP1L2, AGXT, AHR, AIDA, ALDH16A1, ALDH3A2, ALG11, ALYREF, ANXA5, AOPEP, APBB1, APEH, ARF5, ARID5B, ARPC3, ARPC4-TTLL3, ARRDC4,
ASF1B, ATAD2, ATAD3B, ATAD5, ATP6V0B, ATP6V0D1, ATP6V1C1, ATP6V1G1, ATP8B1, ATXN7L3B, AUH, AURKB, AVEN, B4GALT1, B4GALT7, BACE2, BAG1, BARD1, BCAP31, BCLAF1, BCOR, BIRC5, BLM, BLOC1S1, BMAL1,
BRCA1, BRCA2, BRIP1, BRK1, BST2, BTBD6, BUB1B, BUB3, BZW1, C11orf24, C11orf98, C12orf75, C18orf54, C1orf174, C1R, C4orf46, C5orf34, C8orf33, CACNA1B, CACNB4, CALR, CAMSAP1, CAPZA2, CASP8AP2, CASZ1,
CAV1, CBX3, CC2D2A, CCDC197, CCDC34, CCDC47, CCNA2, CCNE2, CCNT2, CCT3, CCT5, CCT7, CD109, CD274, CD81, CDC20, CDC25A, CDC45, CDC6, CDC7, CDCA4, CDCA5, CDCA7, CDCA7L, CDK1,
CDK2, CDK4, CDT1, CENPH, CENPK, CENPN, CENPQ, CENPU, CEP135, CEP72, CHAF1A, CHAF1B, CHD6, CHEK1, CHTF18, CITED2, CKB, CKLF, CKS1B, CLASP2, CLDN18, CLEC11A, CLN6, CNBP, CNN3,
CNRIP1, CNTNAP2, COLEC11, COMMD4, CORIN, COX20, CPE, CRABP2, CREB5, CSKMT, CTCF, CTDSPL2, CTHRC1, CTSA, CUEDC2, CYB561, CYB561D2, CYB5R5, CYP46A1, DCK, DCLRE1A, DCTPP1, DDIAS, DDIT4L, DDOST,
DEK, DEPDC1, DERPC, DGLUCY, DHFR, DHRS7B, DHX9, DIAPH3, DLST, DLX4, DMAP1, DNA2, DNAJB9, DNAJC9, DPEP2, DPYSL5, DRC9, DSCC1, DSN1, DSTN, DTL, DTYMK, DUSP4, DUT, DYNLL1,
E2F1, E2F7, E2F8, EBNA1BP2, ECHS1, ECT2, EEF1B2, EFCAB7, EGR1, EIF1AX, EIF4A1, EIF4G2, EME1, EMID1, EMP2, ENO1, ENOSF1, EPM2AIP1, EPN3, EPS8, ERICH6B, ESCO2, ESRRA, ESRRB, ETF1,
ETS2, EVA1C, EXO1, EXOSC2, EXOSC3, EXOSC8, EXOSC9, EZH2, FAM111A, FAM111B, FAM161A, FAM76B, FANCB, FANCD2, FANCI, FANCM, FASN, FBXL4, FBXO5, FDPS, FEN1, FGFR2, FIBP, FKBPL, FN3KRP,
FOSL2, FOXM1, FOXO1, FOXQ1, FOXRED1, FUCA1, FUCA2, FUS, G6PC3, GABPB1, GAMT, GANAB, GAPDH, GBA1, GDF11, GEMIN7, GGH, GGT1, GINM1, GINS1, GINS2, GINS3, GINS4, GIT1, GJA3,
GJD3, GLB1L2, GLMP, GLO1, GLT8D2, GLUL, GLYAT, GMNN, GMPPB, GMPR2, GNAI1, GNAZ, GNB5, GNGT2, GNL2, GOLM1, GON7, GORAB, GPAA1, GPANK1, GRAMD1B, GSDMC, GSE1, GSTP1, GTF2B,
GUCD1, H1-0, H2AC25, H2AX, H2AZ1, H2AZ2, HASPIN, HAUS1, HAUS6, HELLS, HERC6, HERPUD1, HINT1, HJURP, HMGB1, HMGB2, HMGN2, HMMR, HNRNPA1, HNRNPL, HOXA10, HOXA5, HOXB5, HOXB7, HOXB8,
HSD17B11, HSPA13, HSPA1B, HSPA8, IFI27, IFI44L, IFI6, IFIT1, IFIT5, IFT80, IGFBP2, IGFBP4, IKBIP, IL31RA, IPO5, ISG15, ITGB3BP, IVNS1ABP, JTB, JUN, KBTBD4, KCNJ11, KCNK3, KCTD3, KHDRBS2,
KHK, KIF20B, KIF22, KIF23, KLF11, KLF12, KNTC1, KRT7, L1CAM, LAP3, LAPTM4B, LIMK2, LMCD1, LPAR1, LRIF1, LRIG1, LRR1, LRRC26, LRRC42, LTAP1, LUC7L2, LYRM2, LZTFL1, MAB21L4, MAD2L1,
MAD2L2, MAEA, MAGEA3, MAGT1, MAMDC2, MAN1A1, MANBAL, MAOB, MAPK8IP1, MAPK8IP2, MBOAT7, MCM10, MCM3, MCM4, MCM5, MCM6, MCM7, MCMBP, MCUB, MDH1, MDM2, MEA1, MELK, MESD, METAP2,
MGME1, MICU2, MIMS2, MINDY4, MKX, MMP11, MOGAT2, MPP7, MRGBP, MRPL12, MRPL23, MRPL3, MRPL48, MRPL49, MRPL57, MRTO4, MSH2, MSL1, MT1E, MT1X, MT2A, MTARC1, MTBP, MTFR2, MTUS1,
MXI1, MYBL2, MYBPH, MYCBP2, MYH13, MYH15, MYL12B, MYL5, MYLIP, MYO19, MYO5C, NAA38, NABP2, NANOS3, NASP, NCAPG, NCAPG2, NCAPH, NCAPH2, NCOA3, NDC80, NEK7, NFIL3, NME1, NME4,
NME7, NOL12, NOP56, NPAT, NPM1, NPTN, NR4A1, NR4A2, NRGN, NT5C2, NUDCD1, NUDT15, NUDT2, NUF2, NUP155, NUP35, NUP54, NUP58, NUP85, NUSAP1, NXPH4, NXT1, OAS3, OBI1, OCIAD1,
OIP5, ONECUT3, ORC6, OS9, OTULINL, PABIR2, PALLD, PANK1, PARP14, PBK, PBX1, PCDHGC4, PCLAF, PCNA, PDCD6, PDIA3, PDIA6, PDPK1, PEPD, PGAM4, PGAP3, PGM2, PGP, PGRMC1, PHB2,
PHF23, PIGK, PIH1D1, PIKFYVE, PKM, PKMYT1, PLK4, PLOD2, PLS3, PLSCR1, PMAIP1, PMP22, PNPT1, POC1A, POF1B, POGLUT3, POLA2, POLD1, POLD3, POLE, POLE2, POLE3, POLK, POLR1A, POLR1B,
POLR3C, POLR3F, POLR3H, POP7, PPFIBP1, PPIA, PPIF, PPP1CC, PPP3R1, PRDX3, PRIM1, PRIM2, PRMT7, PROM1, PROS1, PRPF3, PRPS1L1, PSMC3, PSMC3IP, PTMA, PTP4A1, PXDN, PYCR3, RAB5IF, RAD51,
RAD51AP1, RAD51C, RAD54B, RAD54L, RAMACL, RAN, RASIP1, RBBP4, RBL1, RBM3, RBM47, RCAN1, RCC1, RECQL4, REEP5, RETREG2, RFC2, RFC3, RFC4, RFC5, RHOB, RHOT2, RIBC2, RIGI, RMI2,
RNASE12, RNASEH2A, RNF141, RNF7, RPA3, RPL19, RPL22L1, RPL6, RPLP0, RPN2, RPS12, RPSA, RRAD, RRM1, RRM2, RRP7A, RSL1D1, RTKN2, S100A4, SAMD9, SAMHD1, SAPCD2, SASS6, SCARA3, SEC11C,
SELENOF, SEPTIN2, SERPINB3, SF3A3, SFXN4, SGO1, SH3BP4, SHCBP1, SIN3A, SINHCAF, SKA1, SKA2, SKA3, SKAP1, SLBP, SLC1A3, SLC22A31, SLC25A10, SLC25A15, SLC25A39, SLC25A5, SLC29A1, SLC2A1, SLC35A2, SLC38A5,
SLC41A3, SLC43A3, SLC44A1, SLC4A2, SMC4, SNRNP40, SNRPB, SNRPD3, SNX10, SNX5, SORL1, SP100, SP2, SPAG5, SPATA13, SPATA2L, SPC24, SPC25, SPOP, SPRYD4, SRSF1, SRSF10, SRSF2, SRSF3, SRSF6,
SRSF7, SSR3, STAMBPL1, STEAP1, STK17B, STK32A, STT3B, SUMF1, SUMF2, SUV39H2, SYT12, SYT13, SYTL3, TACC3, TBC1D15, TBCCD1, TCF19, TEDC2, TEPSIN, TEX261, TFDP1, TIA1, TIMELESS, TIMM10, TIMP3,
TIPARP, TK1, TLCD1, TM7SF3, TMBIM6, TMED2, TMEM106C, TMEM126A, TMEM14A, TMEM165, TMEM185B, TMEM200B, TMEM237, TMEM70, TMEM97, TMX2, TNFSF13, TNKS2, TNS3, TOB1, TOE1, TOMM5, TONSL, TOP3A, TOPBP1,
TOR1AIP1, TP53INP2, TP73, TPBG, TPD52L1, TPM3, TPRA1, TPT1, TRAF4, TRAIP, TRIB3, TRIM69, TSEN34, TSNAX, TSPAN3, TSPAN4, TSPAN5, TUBA1B, TUBA4A, TUBB4B, TYMS, UBB, UBE2C, UBE2D2, UBE2T,
UBR7, UBXN4, UFD1, UGT8, UHRF1, UNG, UROD, USP1, USP12, UTP14A, UXT, VDAC3, VOPP1, VPS29, VPS35L, VRK1, VTA1, WASL, WDHD1, WDR72, WDR76, WDR90, WEE1, WLS, WTAP,
XBP1, XRCC2, XRCC3, XRCC6, YRDC, YWHAE, YWHAH, ZBTB2, ZDHHC13, ZDHHC6, ZFP36L2, ZGRF1, ZKSCAN2, ZNF207, ZNF367, ZNF584, ZNF594, ZNRF3, ZW10, ZWILCH, ZWINT

Down-regulated or lower (871):
HR, OCRL, CALB2, ZNF91, SPATA18, COPS7B, TRIM56, SLC36A3, LPAR3, H6PD, RHOF, SACK1F, INPP5D, DGKE, MAT1A, FDFT1, PREX1, CXCR3, TNFRSF10B, NTN4, HMOX2, STN1, ZFC3H1, VSIG2, SARS1,
SEC23A, CYP2S1, MAPK13, STAU2, IRAK2, URI1, CASP14, NGEF, SLA2, ABR, USP4, MAGEB6, CHRNB2, ANGPT2, ZFY, GPR35, DDX3Y, CSNK2A2, STK40, PLCXD1, RBM24, TRAPPC9, IGF2BP2, TIMM17B, ZNF665,
ZNF615, NF2, SNTB1, ETNK2, CHST4, DZIP3, HIVEP3, SMURF1, TOM1L2, GTF3C1, SNX19, ADIRF, H1-2, FASN, ARL4C, ACSS2, TRNP1, ACTN4, ITPR2, KYAT1, RARG, RNF146, MCF2L, RTN4, H2AC11,
MPRIP, SULT1A1, NBR1, SEL1L, AP3S2, INA, PDE4D, MAP4K2, MCAM, FAM110C, PRKCA, PTK2B, SPNS2, SEC24A, PAQR5, SYT7, TNFRSF6B, PLPP5, SERPINA5, ANKIB1, APOBEC3C, SAA4, ANOS1, NES, CLIC5,
AHCYL1, GFOD1, RGPD1, DGKA, HTR7, SH3BGRL3, ENTPD4, KDM1B, FLNC, LMX1B, SPRR2D, AARS1, VAMP2, TRIM25, NAV1, MBOAT2, CALCOCO1, RPS4Y1, CHPT1, MSN, CRISPLD2, ETS1, GPRC5A, HEATR5A, ACP7,
RELL1, SLC31A1, ASB1, ALDH18A1, PDCD6IP, SEC14L1, KDM5B, KLF8, ZNF462, MED14, COG6, CLIP4, TNFAIP3, PTP4A2, KIAA1958, IGSF11, AP3B1, ARHGEF1, SOX4, FYCO1, PABPC1, AREG, TRAF3IP2, CNTNAP3B, TMED4,
ABHD10, KRT86, PEX5L, GOLGA6L9, PODXL2, PHF1, KDM5D, PCYT1A, GUF1, GLMN, S100A14, CDHR4, EPHX3, PTPRR, DRD1, TMEM139, TTLL4, BCAS3, TLDC2, LRATD2, SOCS4, LPP, NOL4L, KRT18, CALB1,
TLCD2, ZNF618, EIF2S2, PIK3R1, KIAA0040, APOL1, RESF1, PTPRJ, MYO5B, NBPF15, KCNH8, YBX3, IFI16, MILR1, DSC3, DGKD, GALNT11, TNFRSF10D, NOAZFP, CCDC136, UAP1, PIAS3, WNK1, KLK5, UTY,
TIGAR, ITGB4, MARF1, KDM4C, LRIG1, PER1, PDE4B, MIB1, POLR2A, RO60, IL32, S1PR1, ZP2, PARP4, ACP4, UNC5B, DENND5B, FRAS1, WASF2, LHFPL2, CDK6, FAM222B, MAST4, PRX, SLIT2,
SYCP2, KLF13, RAPGEF1, SPTAN1, NCOR2, CDH15, DENND3, ACER3, SEMA6A, NOTCH2, SERPINA3, EVPL, WNK2, ANXA1, HNRNPC, TRIM52, DENND11, ADAM19, USP11, OPN3, RSPH3, RNF182, SLMAP, SMARCA1, KLC1,
FGFBP1, BLTP2, INTS8, PDE2A, KIF5A, ARHGEF2, ARIH1, MAPRE3, CHD7, STK24, PLCD1, STK10, GPT2, IL1R1, SH3GLB1, RUSC2, PRDX5, CLIP2, HKDC1, SCD, LVRN, YLPM1, ZNF525, JMJD7, VAT1,
FOXC1, SORT1, BAZ2A, SIDT2, PTGES, OSCAR, ABCC2, SH3BP2, DYNC2LI1, DAPP1, SLC12A6, H2BC12, FXYD3, MIA, COLEC10, TBC1D16, ZNF675, BCKDHA, ZC3H11A, XYLT1, WWC2, STOM, MKNK2, MYO18A, H2AC6,
IFNGR2, UBASH3B, SLC39A10, ZMYM5, PPP1R10, FAM228A, LRRC8A, SLCO3A1, TCEAL4, FLNB, LMBR1, ARL14EPL, ZNF185, CHST6, HSPH1, RNF43, KNOP1, AGRN, SGPP2, PNMA2, NHSL3, PAPSS2, MLLT6, LAMC1, REEP3,
ABCD4, BCAR3, ZP3, PHLDB2, CDCP1, CLMN, S100A10, UNC119B, HSPA2, LIF, MNT, BCL2L13, SMIM3, GRID1, PTK2, NCOR1, FPGT-TNNI3K, CRYBG1, JAG1, KLHL24, EHD4, AGPAT1, MAGEB5, CAPRIN2, POMGNT1,
MAGEB1, RAB11FIP4, PDCD2, RNASE6, CCDC9B, EIF1AY, KDM7A, LCORL, GALNT12, TMED7-TICAM2, ERC2, SLC5A1, MMP1, PTGES2, CA9, POLR3E, KRT16, PRKACB, CMTM7, GPRASP2, GOLGA2, MVD, DSPP, ASIC1, TPM4,
SIRPG, ANKFN1, U2SURP, VCAN, OR2AT4, RBBP6, PLEKHA8, CSTA, HERPUD2, DDHD2, SERPINA1, AP3S1, GNA15, TOP1, LIPG, ADGRG6, PHLDA1, LEPROT, EIF2AK4, KCTD9, HABP4, TTC19, KIAA0930, CDKN2B, FABP2,
TFPI, LAMB1, SULT2B1, DAB2, HEXIM1, MVP, PRSS12, SERPINA2, PRRC2B, NFE2L3, GOLGA4, PCDHGC3, TARS3, SLC22A17, FBXW11, USP20, MECOM, BLACAT1, UCHL5, UNC13B, ACTR2, ZNF432, KCNJ3, MEIOSIN, METTL8,
EPHA2, SERPINB1, GLRX2, FGF13, CNOT12, PKIB, TMEM200A, RAPH1, EIF4A2, ODAPH, SACK1B, CA5A, CFLAR, ELL2, OPTN, CAB39, PLEKHA6, ASAP2, SNRPA1, TGM2, SEC14L4, WARS1, GOLGA3, RBPMS, ANKRD50,
SEMA4B, ZNRF1, CKMT1B, SMAD3, CEACAM1, ZHX3, UQCRC2, SYK, RAB28, KRT81, PCDH7, BEX4, DYSF, ARHGAP18, MAP6, MDGA1, ARB2A, C2orf68, RNF144A, PRRC1, L3MBTL3, USP25, MED12, APOBEC3F, SERTAD2,
ITGA3, PCDHGA10, ATXN10, EIF3H, CSPG4, NUAK1, MIA3, ZSCAN30, C6orf132, GGT5, KCNN4, NAPRT, SBNO2, PITPNC1, LPCAT4, EXO5, ZKSCAN1, METTL5, NRIP1, IRF1, SULF2, RUNX2, PRPSAP1, OTUD1, SLC16A2,
GPATCH2L, RAB11FIP1, RNF215, POU6F1, RNF38, DNAJB6, CTNNA1, ZNF155, RBCK1, ZNF585B, CRY2, SGK1, FBXL2, ZFP90, MAVS, ARMCX3, DGAT1, LAMA4, SLC35D2, DMGDH, CAPN7, ITGBL1, PLK2, RGS3, PLXND1,
UBQLN2, ZNF395, EHD1, EXOSC7, MID2, FERMT1, NLRP11, HOXA1, PROC, ZNF419, CUTC, FAM180B, MYH14, ATF7IP, CARS1, MXD1, SNX30, MCCC1, SYNGAP1, COL17A1, DCUN1D3, KCNC4, EPB41, LAMC2, ADAP1,
KRT13, JCAD, MORN4, HNRNPH3, KCND3, CBL, ITGA6, SH3YL1, NAB1, AXL, APOL6, STXBP1, FNBP1, PNISR, PLXNA1, GFY, PHF8, GSK3A, GDI1, AASS, TENM3, FGF9, RNASE1, CAMKK2, ZNF550,
ZNF391, SLCO4A1, ASH1L, KHNYN, CAPN1, RHBDF2, SLC9A1, ANXA10, PLCXD2, SEC14L2, SACK1A, CAPN2, HPD, TMPRSS3, ZNF426, FUT8, ACBD4, UQCRH, S100P, TIPRL, CD82, MLPH, AFAP1L1, SNX29, XAF1,
PFKFB2, LRRFIP2, ATP9A, HYKK, THBD, ARL9, MOB3C, NR2F1, PLEC, ACACA, ATG9A, LRP1B, ERI1, TM4SF18, TSLIG3A, NRP2, MITF, GJB3, BACC1, ANTXR2, DDIT3, PRDM1, VASP, ARG2, LASP1,
KCTD15, UBA7, AOAH, KAT8, RHBDD1, SAMD8, SMURF2, TBC1D8, TAC4, CDK5R2, WBP2, STARD4, TNIP1, MINK1, ZBTB38, ANKRD10, PPARG, ZMAT3, CSF2RA, NPLOC4, LAMA5, TUT7, TBR1, PTPN1, BIRC3,
C22orf23, RPS6KA2, SPRR2A, IP6K1, NLRP10, CTSB, SLC35F6, ARHGEF4, GADD45A, CRAT, EZR, EML2, EPGN, SPTBN2, TMEM150C, PRKCH, CEBPZOS, PGPEP1, TMC7, PCDHGB7, DSCAM, RRBP1, KPNA6, SLC37A2, SYTL2,
GNL3L, PRR16, GALNT15, TSPAN15, EVI5L, PPM1F, NFKB2, WWTR1, FAM50B, VCL, REPS1, PIK3CB, WIPI1, LITAF, ATP1B1, GJB4, HRH2, YPEL4, TMCC1, SLC16A5, HBEGF, SAMD12, MB, CTC1, PXDN,
CSTB, NAV3, APOBEC3G, PRXL2A, KLF4, RBM12, CNNM2, SPATA17, HAS3, BMPR2, INPP5F, ZMYM2, TRAPPC6B, SRSF5, SLC41A1, ZNF84, OGDH, CDA, ARHGAP26, TMPRSS4, SERPINB9, S100A11, SH3KBP1, STAT5A, HOOK2,
RIOX2, PPP6R2, LDLR, TFAP2A, SERPINE2, PYGB, CMIP, ARHGAP29, TSPAN18, CTNND1, EXOC2, ATG12, UBE2H, KRT20, TNFSF18, STIMATE, CUL7, FOXK1, KRT33A, COX18, CPT1C, FBXO25, SRPX2, POLRMT, FAM8A1,
CEP70, IGF2BP3, CMTM4, DOCK6, ASTN1, PLEKHA2, ALAS1, ANXA11, USP9Y, PRG2, MYZAP, PPP1R1B, DKK1, NCOA7, TTC3, HMG20A, IL13RA1, MAN2C1, GFI1B, KDELR2, KRT23, SLC35F2, KLHL36, RMDN1, SYBU,
COPA, KLK11, ARMC7, TRANK1, MTMR14, CCDC149, CYP24A1, JARID2, CBLL1, DPP4, TIMP2, MPZ, PALM2AKAP2, SREBF2, CCL22, KCTD13, LTBR, SIAE, ITCH, SNAPC3, ZNF772, SEC24C, AGMO, C2orf78, NSF,
RAB22A, ZRANB2, PRPF38B, COL6A3, PIK3C2B, DHRS3, SBF1, EFCAB14, PELI2, AMN1, LRRFIP1, FGD6, DNMBP, LMO7, RLIM, FLT3, MAP4, EFNB2, THSD4, OTUD7B, SH3PXD2A, DCP1A, RNF128, HRNR, SCUBE1,
SLC5A12, PDPR, SEMA3A, SH3TC2, ZNF609, RBFOX2, ICAM1, CYFIP1, TESC, NPC1, PDXK, PTPN12, STK17A, ADCY7, ARPC1A, AFAP1, EMP1, EHBP1L1, ARC, TINAGL1, DNHD1, AGPAT4, CCL28, ATP2B4, R3HDM2,
CAMK2D, FRMD3, ITPRID2, S100A6, CDC42BPB, SPRR1B, PREX2, LRRC41, ARPC1B, DNAH2, SOX13, HNF1A, SLC9B2, ACTN1, LANCL1, BBX, TNFSF4, SLK, SLC25A43, NPTXR, SLFN5

Study: GSE155162, GSE155169
